# Adam10 KO mouse GSE25480 sample 982

Organism: Mus musculus
Source: Enrichr library Gene Perturbations from GEO
Set type: genes differentially expressed after knockdown, knockout, mutation or overexpression of the named gene
Resource: http://www.ncbi.nlm.nih.gov/geo/

Up-regulated or higher (330):
Acot9, Actb, Actg1, Actn4, Adamts9, Ajuba, Akr1a1, Alyref, Anxa1, Anxa2, Anxa5, Anxa8, Atf3, Atp1a1, Bcam, Btg1, Bzw1, Calm2, Capns1, Cast, Cav1, Cavin1, Cavin3, Ccl27al, Ccn1,
Ccnb1, Ccnd1, Ccnd2, Cct2, Cd44, Cd81, Cd9, Cdh1, Cdh3, Cdk2ap1, Cdk4, Cers3, Cfl1, Chchd2, Cirbp, Cldn1, Cldn25, Cldn4, Clic1, Clic4, Cnih4, Col17a1, Col18a1, Coxfa4, Cpm,
Crim1, Crip2, Csrp1, Ctdsp2, Ctnna1, Ctnnal1, Ctnnb1, Ctsl, Cwh43, Cxcl14, Dcn, Dct, Ddb1, Ddx39b, Ddx5, Dsg3, Dusp1, Dusp6, Dusp7, Dynlrb1, Dynlt1a, Ect2, Ehd2, Eif1, Eif2s3x,
Eif3h, Eif4b, Eif4g2, Eif4h, Eif5, Elmod1, Emp1, Epgn, Erbin, Ereg, Ets2, Ezr, Fgfr2, Flna, Fth1, Fxyd3, Glud1, Gm15466, Gm5643, Gm6682, Gm8580, Gnai1, Gnb1, Gpc3, Gpsm2,
H19, H1f1, H1f5, H2ac10, H2ac18, H2ac19, H2ac21, H2ac23, H2ac7, H2az1, H2az2, H2bc13, H2bc14, H2bc23, H2bc7, H3c10, H3c11, H3c14, H3c2, H3c3, H3c6, H3c8, H3f3b, H3f5, H4c1,
H4c2, H4c3, H4c4, H4c9, Hdgf, HIST1H2AP, Hmgb2, Hmgcs2, Hmgn2, Hnrnpa1, Hnrnpa1l2-ps2, Hnrnpab, Hnrnpf, Hnrnpk, Hp1bp3, Hsp90aa1, Hsp90ab1, Hspa8, Hspb8, Idh2, Iffo2, Ifitm3, Ifrd1, Imp3, Igfbp2,
Igfbp3, Il1rl2, Il36a, Itga3, Itga6, Itgb4, Ivl, Jun, Jund, Klf6, Klk5, Klk7, Krt14, Krt15, Krt16, Krt17, Krt5, Krt6b, Krt80, Krtap17-1, Lamb3, Lamc2, Lce3c, Lce3f, Lfng,
Lifr, Lmna, Lmo4, Lmo7, Magoh, Mat2a, Mbd2, Mbtps1, Mcam, Mcl1, Mef2a, Met, Mindy3, Mir675, Mm2pr, Mmp14, Morf4l1, Msn, Mt1, Mt2, Myadm, Myl12a, Myl6, Myo1e, Ndel1,
Nedd4, Nfkbia, Nono, Nop53, Nras, Nrep, Oaz1-ps, Ociad2, Paics, Palmd, Pcbp2, Pcna, Pdgfc, Pdlim1, Phf5a, Pim1, Pkp3, Plet1, Plp2, Pltp, Ppp1r14b, Ppp2ca, Cap1, Prxl2a, Ptch1,
Ptch2, Ptma, Ptp4a2, Ptpn14, Rack1, Rad21, Ranbp1, Rbm3, Rnf39, Rpl10, Rpl11, Rpl12, Rpl15, Rpl18, Rpl21, Rpl28, Rpl29, Rpl3, Rpl36, Rpl4, Rpl6, Rps18, Rps20, Rps26, Rps6,
Rps7, Rptn, Rrm1, Ryk, S100a10, S100a11, Sema3c, Serpinb10, Serpinb2, Serpinb6a, Sfn, Sfxn3, Slc25a24, Slc38a2, Slc39a8, Slc6a14, Slc7a1, Smad4, Smarce1, Smoc2, Smo, Smox, Smpdl3a, Snai2, Sox4, Spink5,
Sprr1a, Sprr1b, Sprr2a1, Sprr2a2, Sqstm1, Srsf2, Srsf3, Ssbp2, Stmn1, Sub1, Syncrip, Tacstd2, Tagln2, Tax1bp1, Tax1bp3, Tceal9, Tgfbi, Tgm1, Thbs1, Tmed7, Tmem132a, Tmem43, Tmem59, Tmsb10, Tnc,
Tnfrsf12a, Tnfrsf19, Tpm4, Tppp3, Trp63, Tslp, Tuba1b, Tuba1c, Tubb4b, Tubb5, Tubb6, Txndc17, Txnip, Ubb-ps, Ubc, Ube2i, Ucp2, Uqcrc1, Urah, Vgll3, Vim, Vps4b, Wdr1, Wee1, Wsb1,
Wwtr1, Ywhah, Ywhaz, Zbtb16

Down-regulated or lower (270):
Tnni2 Bnip3 Cpa3 Smpd1 Atp5f1d Dlk1 Rbp2 Fabp5 Tmprss4 Prelid1 Scd2 Gsdmc Col1a2 Lgals7 Fkbp5 Pgam1 Cyp2b19 Prdx2 Bbox1 Atp6-ps Traf6 Mir207 Tdh Rps12 Clca2
Tmem45a Prdx6 Fmo2 Hal Ost4 Tcn2 Rpsa Susd2 Ankrd13c Calr Btc Tnnt3 Ermp1 Gm5177 Eno1b Acta1 Il34 Aldoa Tgm3 Rab25 Nt5dc2 Psapl1 Ces2g Mest Rps2
Cdsn Ace2 Sdr42e1 Serpinb3a Npl Alox12e Ctsc Elovl4 Rplp0 Cope Capns2 Sgpp1 Krt79 Adh1 Hdlbp P4hb Aldh3b2 Gpcpd1 Hbb-bt Ndrg2 Aox4 Rny3 Penk Atp13a4 Itm2a
Rnase1 Txn1 Eno3 Clu Krtdap Krt1 Fads2b Gapdh Ca3 Dapl1 Acsl1 Degs1 Agpat5 Scd1 Smagp Alox12 Tmem254 Gm12070 Herpud1 H1f0 Rpl39 Ablim1 Serpinb5 Gm6981 Scpep1
Sbsn Rps19 Eif1ad Nectin4 Acly Gsn Ptgr1 Acad9 Cds1 Alox12b Ddx3y Stard7 Dsg1b Gm10481 Sgpl1 Flg2 Prxl2b Lgals1 Sdr16c5 Rpl5 Slc71a2 Mgst2 Dgat2 Man2a1 Blmh
Prdx5 Smtnl2 Them5 Rab3d Asprv1 Snrpe Eno1 Krt78 Ptgs1 Evpl Ralbp1 Fabp4 Dsg1a Egln3 Me1 Paqr5 Nrarp Eef2k Ly6d mt-Co2 Atp5mk Ca13 Wfdc21 Stard5 Hspe1
Bpifc Pgk1 Hba-a1 Rn28s1 Coxfa4l2 Mylpf Msmo1 Gpi1 Ldha Csnk2b Npm1 Psat1 Myl1 Mpp7 Gsto1 Rora Kdm5b Tmem123 Dsc1 Itprid2 Klf4 Dsp Sdr16c6 Itgb5 Col3a1
Gpr15lg Tnnc2 Psen1 Aldoc Arln Mif Rps4x Mafb Itm2b Mknk2 Perp Tecr Dmkn Rps14 Gltp Ifi30 Pdcd4 Rn7sk Cst3 Jup F3 Gsta1 Rdh12 Ogdh Krt10
Clic3 Gm94 Mir703 Cyp4f39 Aldh3b3 Plxdc2 Zfp750 Oas1f BC100530 Actc1 Ano7 Trf Rpl9 Acer1 Pdia3 Zfand6 Fam25a Ly6g6c Agpat3 Col1a1 Rprl3 Lgals3 Hbb-b1 Wfdc5 Csnk2a2
Dhcr24 Pkp1 Lrrc28 Myh8 Dbi Adh6a Rnu2-10 Rs5-8s1 Loricrin Lce1a1 Skint9 Tpi1 Rps11 Cyb5r4 Slc2a1 H1f2 Cited2 Stfa1 Skint3 Lce1m Rn18s Stfa3 Gm5523 Hadh Dkkl1
Hrnr Tlcd3a Cox5b Ckm Serpinb12 Fstl1 Cyp2s1 Gcat Mboat2 Gsta5 Aldh1a7 Gm10653 Calml3 Serbp1 Pfkl Lce1c Fam162a Serpinb3c Casp14 Ech1

Study: GSE25480
